Set: CRCGN009_HEPG2_24H:B07
Species: Homo sapiens
Database: Harmonizome dataset Carcinogenome Chemical Perturbation Carcinogenicity Signatures
Description: aramite 0.01 um perturbation at 24 h in HEPG2 (Carcinogenome)
Set type: small molecule perturbation
Association: gene-small molecule perturbation associations by differential expression of gene following small molecule perturbation
Measurement: gene expression by L1000 assay

Increased expression (23):
- UBQLN2 (ubiquilin 2)
- CDPF1 (cysteine rich DPF motif domain containing 1)
- MAP7 (microtubule associated protein 7)
- CCL2 (C-C motif chemokine ligand 2)
- MYBL2 (MYB proto-oncogene like 2)
- RRS1 (regulator of ribosome synthesis 1)
- CBR3 (carbonyl reductase 3)
- ADRB2 (adrenoceptor beta 2)
- PLCB3 (phospholipase C beta 3)
- KLHL21 (kelch like family member 21)
- ANO1 (anoctamin 1)
- LPAR2 (lysophosphatidic acid receptor 2)
- ABCC5 (ATP binding cassette subfamily C member 5)
- PNKP (polynucleotide kinase 3'-phosphatase)
- MLLT11 (MLLT11 transcription factor 7 cofactor)
- HERC6 (HECT and RLD domain containing E3 ubiquitin protein ligase family member 6)
- ZFP36 (ZFP36 zinc finger CCCH-type)
- KCNK1 (potassium two pore domain channel subfamily K member 1)
- PEX11A (peroxisomal biogenesis factor 11 alpha)
- DIPK1A (divergent protein kinase domain 1A)
- GPER1 (G protein-coupled estrogen receptor 1)
- RPS6KA1 (ribosomal protein S6 kinase A1)
- CEBPZ (CCAAT enhancer binding protein zeta)

Decreased expression (30):
HERPUD1, TLR4, CASP7, UBE3C, CSK, NGRN, PLK1, CNDP2, TSPAN4, DHRS7, SCAND1, KDM3A, CCNB2, PCNA, CDC25B, ADI1, ZW10, TM9SF2, YTHDF1, PLA2G15, TCEAL4, DCK, SLC35F2, EXT1, RNF167,
TBX2, TCTN1, REEP5, PKIG, RPS5
